# CPC012 PC3 6H-ossk 645683-10.0

Organism: Homo sapiens
Source: Enrichr library LINCS L1000 Chem Pert
Set type: genes differentially expressed after treatment with a drug or compound
Resource: https://clue.io/

Up-regulated or higher (55):
MTMR1, AMZ2, WNT7A, GYG2, CFH, NPM3, ZSWIM1, IRS4, RFX1, IL16, GPR22, ARL6IP4, ATF7IP, TMEM258, IGHM, HAVCR1, ITIH4, HEMK1, DICER1, EIF3A, TCP10L3, RITA1, DCAF11, CLCNKB, RREB1,
DTNA, MSX1, MPIG6B, PTPRO, PTK2B, CALCRL, PHGDH, AAK1, DVL1, ADH5, HSP90B1, PKLR, NPR2, HSPH1, WSB2, TMEM97, ABCA1, EDA2R, ZSCAN5A, ISYNA1, NRG1, PPFIBP2, CD44, VWA7, AGFG2,
ZFAND5, CUL9, RPA1, TGM2, ZNF586

Down-regulated or lower (35):
- DENR (density regulated re-initiation and release factor)
- ZNF287 (zinc finger protein 287)
- ACSBG1 (acyl-CoA synthetase bubblegum family member 1)
- ESRRA (estrogen related receptor alpha)
- ARHGAP25 (Rho GTPase activating protein 25)
- KNL1 (kinetochore scaffold 1)
- BMP7 (bone morphogenetic protein 7)
- ABHD4 (abhydrolase domain containing 4, N-acyl phospholipase B)
- EGFR (epidermal growth factor receptor)
- ELF5 (E74 like ETS transcription factor 5)
- BAD (BCL2 associated agonist of cell death)
- BAIAP3 (BAI1 associated protein 3)
- MVB12B (multivesicular body subunit 12B)
- ARIH2 (ariadne RBR E3 ubiquitin protein ligase 2)
- EPHA3 (EPH receptor A3)
- NAXD (NAD(P)HX dehydratase)
- DICER1 (dicer 1, ribonuclease III)
- BNIP3L (BCL2 interacting protein 3 like)
- AMACR (alpha-methylacyl-CoA racemase)
- BHLHE40 (basic helix-loop-helix family member e40)
- KAZALD1 (Kazal type serine peptidase inhibitor domain 1)
- MTERF3 (mitochondrial transcription termination factor 3)
- GOLPH3L (golgi phosphoprotein 3 like)
- DNAI2 (dynein axonemal intermediate chain 2)
- CCN2 (cellular communication network factor 2)
- LPGAT1 (lysophosphatidylglycerol acyltransferase 1)
- CHIC2 (cysteine rich hydrophobic domain 2)
- JMJD6 (jumonji domain containing 6, arginine demethylase and lysine hydroxylase)
- AKT3 (AKT serine/threonine kinase 3)
- ARMH3 (armadillo like helical domain containing 3)
- C10orf95 (chromosome 10 open reading frame 95)
- GABRR2 (gamma-aminobutyric acid type A receptor subunit rho2)
- GNPDA1 (glucosamine-6-phosphate deaminase 1)
- CALM1 (calmodulin 1)
- ATXN7L1 (ataxin 7 like 1)
